Gene list: CPC006 HT29 6H-dg-041-40.0
Species: Homo sapiens
Database: Enrichr library LINCS L1000 Chem Pert
Set type: genes differentially expressed after treatment with a drug or compound
Resource: https://clue.io/

Up-regulated or higher (65):
- HOMER2 (homer scaffold protein 2)
- NR2F6 (nuclear receptor subfamily 2 group F member 6)
- STX1A (syntaxin 1A)
- EPOR (erythropoietin receptor)
- CA14 (carbonic anhydrase 14)
- PMP22 (peripheral myelin protein 22)
- AASS (aminoadipate-semialdehyde synthase)
- ASRGL1 (asparaginase and isoaspartyl peptidase 1)
- PMPCA (peptidase, mitochondrial processing subunit alpha)
- APEH (acylaminoacyl-peptide hydrolase)
- CDC14B (cell division cycle 14B)
- KXD1 (KxDL motif containing 1)
- EPS8 (EGFR pathway substrate 8, signaling adaptor)
- ANP32A (acidic nuclear phosphoprotein 32 family member A)
- FBXO9 (F-box protein 9)
- PNLIPRP2 (pancreatic lipase related protein 2 (gene/pseudogene))
- ARID5A (AT-rich interaction domain 5A)
- CARMIL1 (capping protein regulator and myosin 1 linker 1)
- CYP3A43 (cytochrome P450 family 3 subfamily A member 43)
- PAIP1 (poly(A) binding protein interacting protein 1)
- CBLL1 (Cbl proto-oncogene like 1)
- HSD17B11 (hydroxysteroid 17-beta dehydrogenase 11)
- CCDC25 (coiled-coil domain containing 25)
- DRD2 (dopamine receptor D2)
- EDA (ectodysplasin A)
- JUN (Jun proto-oncogene, AP-1 transcription factor subunit)
- PTK2B (protein tyrosine kinase 2 beta)
- CPA4 (carboxypeptidase A4)
- RARB (retinoic acid receptor beta)
- COTL1 (coactosin like F-actin binding protein 1)
- ITGB3 (integrin subunit beta 3)
- DCAF10 (DDB1 and CUL4 associated factor 10)
- CTNNAL1 (catenin alpha like 1)
- DNAH9 (dynein axonemal heavy chain 9)
- NPBWR2 (neuropeptides B and W receptor 2)
- CCL25 (C-C motif chemokine ligand 25)
- LIMCH1 (LIM and calponin homology domains 1)
- SORBS3 (sorbin and SH3 domain containing 3)
- MNAT1 (MNAT1 component of CDK activating kinase)
- CPS1 (carbamoyl-phosphate synthase 1)
- C2CD5 (C2 calcium dependent domain containing 5)
- BABAM2 (BRISC and BRCA1 A complex member 2)
- TRIM13 (tripartite motif containing 13)
- DYNC2LI1 (dynein cytoplasmic 2 light intermediate chain 1)
- FAM149B1 (family with sequence similarity 149 member B1)
- CDH3 (cadherin 3)
- RBM15B (RNA binding motif protein 15B)
- ARID1A (AT-rich interaction domain 1A)
- ARFRP1 (ARF related protein 1)
- ABCA4 (ATP binding cassette subfamily A member 4)
- CREB1 (cAMP responsive element binding protein 1)
- TCERG1 (transcription elongation regulator 1)
- BTF3P11 (basic transcription factor 3 pseudogene 11)
- HLA-DRA (major histocompatibility complex, class II, DR alpha)
- SNCA (synuclein alpha)
- CELF2 (CUGBP Elav-like family member 2)
- SPEN (spen family transcriptional repressor)
- GNAT1 (G protein subunit alpha transducin 1)
- ST3GAL6 (ST3 beta-galactoside alpha-2,3-sialyltransferase 6)
- GNRHR (gonadotropin releasing hormone receptor)
- MIR9-1HG (MIR9-1 host gene)
- C5 (complement C5)
- ST6GAL1 (ST6 beta-galactoside alpha-2,6-sialyltransferase 1)
- ADH5 (alcohol dehydrogenase 5 (class III), chi polypeptide)
- MAIP1 (matrix AAA peptidase interacting protein 1)

Down-regulated or lower (12):
TUBB6 ATP8B2 CCL5 B4GALT7 MPP3 ARHGEF6 FCER1G PTPN21 TEAD3 LST1 KRIT1 KIR3DL1
